AF-76-AY17_10uM
Homo sapiens, Harmonizome dataset NIBR DRUG-seq U2OS MoA Box Gene Expression Profiles

Dose=10uM, (1S,3aS,3bS,5aR,9aR,9bS,11aS)-N-(2-cyanopropan-2-yl)-9a,11a-dimethyl-7-oxo-1,2,3,3a,3b,4,5,5a,6,9b,10,11-dodecahydroindeno[5,4-f]quinoline-1-carboxamide, Steroid 5alpha-Reductase Inhibitors targeting SRD5A1, SRD5A2 (Novartis, 9821402)

Link: https://pubchem.ncbi.nlm.nih.gov/compound/9821402
Set type: drug perturbation
Association: gene-drug perturbation associations by differential expression of gene following drug perturbation
Measurement: gene expression by RNA-seq

Increased expression (18):
- RPL23 (ribosomal protein L23)
- ATP6V0B (ATPase H+ transporting V0 subunit b)
- HDAC5 (histone deacetylase 5)
- MYL2 (myosin light chain 2)
- CRYAB (crystallin alpha B)
- ITGB5 (integrin subunit beta 5)
- SNRPD2 (small nuclear ribonucleoprotein D2 polypeptide)
- C19orf33 (chromosome 19 open reading frame 33)
- PTP4A3 (protein tyrosine phosphatase 4A3)
- ID3 (inhibitor of DNA binding 3)
- GUK1 (guanylate kinase 1)
- KISS1 (KiSS-1 metastasis suppressor)
- RPL35 (ribosomal protein L35)
- RHOC (ras homolog family member C)
- SSR4 (signal sequence receptor subunit 4)
- TNNI3 (troponin I3, cardiac type)
- C1orf198 (chromosome 1 open reading frame 198)
- UBB (ubiquitin B)

Decreased expression (3):
TMSB4X NCKAP5L CCBE1
